Gene list: 14d AA
Species: Rattus norvegicus
Database: Enrichr library TG GATES 2020
Set type: genes differentially expressed in rat or human cells and tissues after a compound
Resource: https://toxico.nibiohn.go.jp/english/

Genes (102):
- Abcg8 (ATP binding cassette subfamily G member 8)
- Abtb3 (ankyrin repeat and BTB domain containing 3)
- Acp5 (acid phosphatase 5, tartrate resistant)
- Adgrv1 (adhesion G protein-coupled receptor V1)
- Akr1b15 (aldo-keto reductase family 1 member B15)
- Aldh1a1 (aldehyde dehydrogenase 1 family, member A1)
- Aldh1l2 (aldehyde dehydrogenase 1 family, member L2)
- Aoc1 (amine oxidase, copper containing 1)
- Aspn (asporin)
- Bcl2l11 (Bcl2-like 11)
- C1qtnf1 (C1q and TNF related 1)
- Cd63 (Cd63 molecule)
- Cdkl5 (cyclin-dependent kinase-like 5)
- Cfd (complement factor D)
- Clca2 (chloride channel accessory 2)
- Cldn10 (claudin 10)
- Clec4a1 (C-type lectin domain family 4, member A1)
- Col4a1 (collagen type IV alpha 1 chain)
- Colec12 (collectin sub-family member 12)
- Crem (cAMP responsive element modulator)
- Cry1 (cryptochrome circadian regulator 1)
- Cthrc1 (collagen triple helix repeat containing 1)
- Cyp8b1 (cytochrome P450 family 8 subfamily B member 1)
- Dusp1 (dual specificity phosphatase 1)
- Dynlt3 (dynein light chain Tctex-type 3)
- Ednrb (endothelin receptor type B)
- Elavl1 (ELAV like RNA binding protein 1)
- F2r (coagulation factor II (thrombin) receptor)
- Fabp4 (fatty acid binding protein 4)
- Fhl2 (four and a half LIM domains 2)
- Filip1l (filamin A interacting protein 1-like)
- Fmo5 (flavin containing dimethylaniline monoxygenase 5)
- Gck (glucokinase)
- GM13377
- Gngt2 (G protein subunit gamma transducin 2)
- Gpc3 (glypican 3)
- Gria3 (glutamate ionotropic receptor AMPA type subunit 3)
- Gstp1 (glutathione S-transferase pi 1)
- H19 (H19 imprinted maternally expressed transcript)
- Hmox1 (heme oxygenase 1)
- Hnrnpu (heterogeneous nuclear ribonucleoprotein U)
- Hsd11b2 (hydroxysteroid 11-beta dehydrogenase 2)
- Hsph1 (heat shock protein family H (Hsp110) member 1)
- Id1 (inhibitor of DNA binding 1)
- Id3 (inhibitor of DNA binding 3)
- Igfbp2 (insulin-like growth factor binding protein 2)
- Igsf10 (immunoglobulin superfamily, member 10)
- Il7 (interleukin 7)
- Inhba (inhibin subunit beta A)
- Inmt (indolethylamine N-methyltransferase)
- Isyna1 (inositol-3-phosphate synthase 1)
- Elk3 (ETS transcription factor ELK3)
- Kdelr3 (KDEL endoplasmic reticulum protein retention receptor 3)
- Klf4 (KLF transcription factor 4)
- Krt19 (keratin 19)
- Lbhd2 (LBH domain containing 2)
- Lgals2 (galectin 2)
- LOC102550824
- Lpar6 (lysophosphatidic acid receptor 6)
- Lrp3 (LDL receptor related protein 3)
- Mal2 (mal, T-cell differentiation protein 2)
- Meox2 (mesenchyme homeobox 2)
- Mest (mesoderm specific transcript)
- Mgp (matrix Gla protein)
- Mme (membrane metallo-endopeptidase)
- Nat8 (N-acetyltransferase 8)
- Ncald (neurocalcin delta)
- Npdc1 (neural proliferation, differentiation and control, 1)
- Nr1d1 (nuclear receptor subfamily 1, group D, member 1)
- Nrg1 (neuregulin 1)
- Nupr1 (nuclear protein 1, transcriptional regulator)
- Otub2 (OTU deubiquitinase, ubiquitin aldehyde binding 2)
- Papss2 (3'-phosphoadenosine 5'-phosphosulfate synthase 2)
- Pcolce (procollagen C-endopeptidase enhancer)
- Pf4 (platelet factor 4)
- Pla2g12a (phospholipase A2, group XIIA)
- Plpp3 (phospholipid phosphatase 3)
- Postn (periostin)
- Prom1 (prominin 1)
- PRSS43
- Ptgis (prostaglandin I2 synthase)
- Ptn (pleiotrophin)
- Ptprd (protein tyrosine phosphatase, receptor type, D)
- Rcn1 (reticulocalbin 1)
- Rec114 (REC114 meiotic recombination protein)
- Rgs5 (regulator of G-protein signaling 5)
- Rhoc (ras homolog family member C)
- Rtn4ip1 (reticulon 4 interacting protein 1)
- Sbspon (somatomedin B and thrombospondin, type 1 domain containing)
- Scpep1 (serine carboxypeptidase 1)
- Serpinb9 (serpin family B member 9)
- Sez6 (seizure related 6 homolog)
- Slc39a8 (solute carrier family 39 member 8)
- Snx33 (sorting nexin 33)
- Stra6l (STRA6-like)
- Timp1 (TIMP metallopeptidase inhibitor 1)
- Tmed3 (transmembrane p24 trafficking protein 3)
- Tnfrsf11b (TNF receptor superfamily member 11B)
- Tnfrsf9 (TNF receptor superfamily member 9)
- Tspan8 (tetraspanin 8)
- Wfdc21 (WAP four-disulfide core domain 21)
- Wls (Wnt ligand secretion mediator)
